# MCSF
Organism: Homo sapiens
Source: CytoSig, expression response to cytokine treatment

Most responsive genes, best first:
Up: APOC1, PLPP3, CTSD, MAF, GPR137B, CD59, PFKFB3, PLA2G15, CYP27A1, NTAN1, TSPAN4, VWA5A, FKBP9, VAT1, ACP2, CLIP4, MFHAS1, EPHX1, DNASE2, SMS, TPCN1, PSAP, ZFYVE26, CREBL2, LHFPL2, DAPK1, PAM, SAT1, STARD13, GBP2, CAPG, SLC29A3, TBC1D2, SNN, ABCA1, MPP1, CTSB, TBC1D8, DYRK4, RALA, PRKACB, PCK2, SEPHS2, PHYH, HEXB, FOLR2, PLTP, ITGAV, MICAL1, MMD, CYBRD1, PTPRM, FCGRT, TIMP2, ITGB5, GRN, TRAF5, KIF16B, PEPD, CD99, CTSZ, RAB9A, DRAM1, LGALS3BP, FRMD4A, ALDH3A2, CYB5A, MXI1, STX7, ANXA4, ARL4C, IFITM3, LITAF, CHST7, KLHL24, SDC3, GIPC1, ATP8B1, KIF13B, GAA, EOGT, PON2, CBLB, SLC2A8, KCTD12, SORBS3, AMZ2, DPP4, OAT, SERPINF1, SLC29A1, ZC2HC1A, GLUL, TPST2, MOAP1, IVNS1ABP, KDSR, ITM2B, PLXDC2, CTSA, CAST, UCP2, SOAT1, LHPP, SLC7A7, SLC12A7, AGPAT4, ALDH2, TMCC1, DUSP10, B3GNT2, ID3, GNA13, SASH1, ANKRD6, ARG2, GADD45B, GAL3ST4, FKBP1B, ESYT1, FNBP1L, ABI1, PLEKHM2, CTSL, PARP12, GAS6, TFPT, NCK1, GNS, PLD3, SLC11A2, BCAT1, MAP1LC3B, SGSH, SLC35D2, HECTD3, IFIT5, ERMAP, AHNAK2, EIF4EBP1, GRAMD4, BLVRA, ATP6V0E2, RRAS, IGFBP4, TUBA1A, OSBPL3, RAP2B, C9orf16, DCAF6, PLEKHA2, ACOT13, RGL1, ZCCHC24, HEBP1, DYNLT1, GSTM1, CCSER2, NECAP2, TULP4, SLC38A7, UNC13B, TPD52L2, ATP6V1D, SLC36A1, DEPTOR, ARHGAP5, FECH, USF2, SWAP70, MOSPD1, SLC31A1, KANK2, SCP2, IFIT3, NMRK1, FABP3, OPN3, TNS1, UAP1L1, ZFHX3, RAB11FIP5, REPS2, CTSH, CD2AP, FEZ2, SCN1B, IL10RB, TMEM135, CCDC92, TRIM32, ANGEL1, VAMP8, TBC1D12, INPPL1, YPEL5, RCBTB2, GPX1, SNX24, MTMR2, DDAH2, HEXA, PER3, HSD17B4, LAP3, PXMP2, FJX1, STAM
Down: CTNNAL1, NOP16, ODC1, DDX21, SDF2L1, HYOU1, SLC35F2, NOLC1, MAFF, TSR1, MRPL4, EHD1, HIP1, BAZ1A, NOL11, EMG1, TNFAIP8, BANF1, CEBPZ, TUBA4A, NUDT15, NEMP1, HSPA5, NXT1, GOT2, MANF, MSRB1, CHTOP, BYSL, TCF7L2, SNRPA, PDSS1, GTPBP4, NETO2, MAP3K2, NAT10, TCERG1, SLTM, HDGF, PSMC3, SLC38A1, PPRC1, PSMB6, MRTO4, CHSY1, BID, COX7B, UAP1, RBM25, GRPEL1, SEH1L, UQCR10, MAK16, VCPKMT, SLC25A11, MIS12, USP3, HBEGF, UBA2, DDX39A, SLC35B1, BCCIP, MLH1, STK17B, TOP2B, KANSL2, HSP90AB1, DDX18, AGPAT5, CCDC59, MRPL3, PSMB8, PSMA4, TPI1, TYK2, MCCC1, LYRM1, RPF1, SF3A3, EIF5B, EFHD2, ISG20L2, BTG3, ABCE1, TAF5, TAGLN2, MPHOSPH10, TMEM208, IL1RAP, NHP2, SRSF6, PER2, FARSA, IDH3B, PSMC5, NXF1, TUBB4B, NDUFA6, TIMM9, CYCS, PFDN2, RIOK2, COX7A2, DNAJA3, VBP1, CTBP1, ZPR1, PPIF, UBL5, TXNL1, TOR1A, PSMB5, UBE2M, DENR, PSMA1, RBM3, ATP10D, PUS1, EIF1AX, SRM, SEC61B, ANKRD49, NDUFB4, IER5, HMGA1, C1QBP, HNRNPH1, DPP3, NDUFB3, NFKB1, TOMM34, SRSF3, CD58, BZW2, RRP7A, TNIP2, CSGALNACT2, ACADVL, RBM28, SEC61G, BCLAF1, TOPORS, PA2G4, PFN1, LSM1, SRSF5, MFSD10, CTCF, PLAGL2, SRP9, HMGCR, DDX56, PTCD3, GPI, HOMER1, IFRD2, PDCD11, ZNF146, GNL2, PSMB10, SUCO, MRPL34, RNGTT, YWHAQ, NDUFB2, PSMD13, TTC27, PSMB7, HSBP1, PSMD4, IMP3, PSMA3, KRT10, LRRC47, TAF2, MED1, SNRPF, TRA2B, CNOT8, PPA2, SLC35A1, HIPK1, WDR46, MRPL12, ACTN1, XRCC5, PRPF3, FTSJ1, MTMR9, CKAP4, MBNL1, SNRPD3, TMX4, LSG1, NUP160, YIF1A, RRS1, POLR1C, PSMD3, USP48, NDUFB6, MTRR, CCT6A, TDG, SNRPB, CDC23, SRSF10, TOB1, TOMM22, OGFOD1, FTSJ3, EZH2, MPDU1, AIMP2, SETX, BTAF1, HDAC1, GEMIN4, SLC20A1, SLC25A32, CRELD2, POLR2G, LAGE3, MSL2, TRIM28, R3HDM4, LSM12, NAA35, SF3B4, DBF4, SACM1L, SENP2, STARD7, RPS6KA3, NDUFAF4, MAPK8, UQCRC1, PSMD1, TJAP1, DAZAP1, CSE1L, ZNHIT6, NOP14, DMTF1, SNRNP40, TOP1, EIF3J, ING3, ZNF195, SS18L2, ZCCHC10, SPEN, HNRNPM, GPATCH1, TNIP1, BRIX1, PRPF8, ICE1, SFXN1, SF3B2, NIP7, DNM1L, ZNF302, MAP3K4, MRPL52, BRD4, NCBP1, ALAS1, LRPPRC, NECAP1, NUP205, CDK2AP2, GTF3A, MRPL16, TRMT13, PHIP, DDX23, CCT7, HNRNPD, MTERF3, ZNF24, SPCS2, VDAC3, METTL3, TAF7, RHOG, RPA2, CLPX, SSR1, HNRNPK, ATIC, POLR2B